Organism: Mus musculus
Source: Enrichr library RNAseq Automatic GEO Signatures Mouse
Set type: genes differentially expressed between conditions of a GEO RNA-seq study

Up-regulated or higher (250):
AC149090.1, Acly, Acss2, Adam12, Adamts4, Adamts9, Adcy1, Amigo1, Ampd2, Ano8, Anp32e, Anxa5, Apex1, Aph1a, Apobec2, Arhgap31, Arnt, Arpc1b, Atp2b1, Atp5f1a, Atxn7l2, Bag3, Btbd17, Camkk2, Cand1,
Casp12, Cavin2, Ccnd1, Ccne2, Cct3, Cdc20, Cdc42se1, Cdh2, Cdr2, Cers2, Chaf1b, Chl1, Chml, Chrm3, Chst7, Ckap4, Clic5, Cnnm1, Col4a1, Col5a1, Cp, Cpne2, Crtc2, Cttnbp2nl, Ctxn1,
Cyb561d1, Cym, Cyp51, Dhcr24, Dhcr7, Dna2, Dnajb5, Dock1, Dusp4, Dusp5, E030030I06Rik, Ebp, Ecrg4, Efna5, Elfn1, Eno1, Eno1b, Ensa, Entrep3, Fam110a, Fam131a, Fam171a1, Fbln1, Fdft1, Fdps,
Fgf1, Fut8, Gabrb3, Galnt18, Gatad2b, Gba1, Rgs16, Gimap6, Gjc1, Glmp, Gm10123, Gm15459, GM43738, Gnai1, Gnai3, Gnb4, Golph3l, Gsn, H1f2, H2ac23, H2bc4, Hdac7, HIST1H2AP, Hlx, Hmgcr,
Hmgcs1, Homer1, Hoxc9, Hsd17b7, Htr3a, Hydin, Idh1, Idi1, Ifitm2, Ilf2, Insig1, Irgm1, Jtb, Khdc4, Kirrel3, Kit, Klhdc8b, Klhl13, Ldlr, Lrrc8b, Lss, Lxn, Macroh2a2, Mcl1, Mef2c,
Mef2d, Mest, Mindy1, Mllt11, Mrps21, Msmo1, Msra, Msto1, mt-Nd2, Mvd, Mvk, Nab2, Nav3, Nes, Neto2, Nipsnap3b, Nnat, Nnt, Nptx1, Nqo2, Nrep, Nsdhl, Olfm1, Opn3, Or10am5,
Id3, Oxr1, Pbxip1, Pcolce, Pde2a, Peg10, Peg12, Pfn1, Pias3, Pip5k1a, Plekhg5, Plekho1, Plk2, Plppr3, Pmvk, Poc1b, Pogz, Pop1, Ppia, Prdx1, Prpf3, Prune1, Psma5, Psmd4, Pwwp3a,
Pygo2, Qdpr, Rab4b, Raet1d, Raph1, Rbm24, Rbm3, Rgs8, Rnps1, Rps6ka1, Rtn4rl1, S100a10, S100a11, Scamp3, Scd1, Sdc2, Sec16b, Sec22b, Sertad1, Setdb1, Sf3b3, Sf3b4, Sfr1, Sfrp1, Slc16a2,
Slc39a10, Smg5, Snapin, Snx27, Acat2, Socs5, Sorcs2, Sox1, Spon1, Sqle, Srrt, St6gal2, St7l, Stard4, Sting1, Stxbp1, Sv2a, Syt11, Syt13, Tars2, Tchh, Tcim, Tdrd7, Tgfbr2, Tle6,
Tmem109, Tmem132e, Tmsb10, Tnfrsf12a, Tns3, Tpm3, Trim9, Trp53i11, Ttf2, Tubb5, Tubb6, Txn1, Ubap2l, Ubash3b, Ubc, Ubqln4, Uhrf1, Ung, Upp1, Uqcr11, Vash2, Vps45, Vps72, Zfp207, Zfp687

Down-regulated or lower (250):
5730455P16Rik Aars1 Abat Acss1 Adcy8 Adcyap1r1 Adprh Aebp2 Akap8l Aldh18a1 Aldh1l2 Aldoc Anapc16 Angptl6 Apobec3 App Arhgef2 Arl14ep Arrdc4 Asap1 Ascl1 Asns Atf3 Atf5 Atf6
Atp1a2 Atp5po Atp6v1d Atp6v1g1 Atraid BC064078 Bcat1 Bex1 Bhlhe40 Bid Cadm2 Cars1 Cbs Cbx4 Ccdc47 Cdc25b Cdc42se2 Cdk17 Cdkn1a Cebpb Cebpg Chac1 Chd9 Ckap2l Ckb
Clic4 Clpb Clpp Cox6a2 Creg1 Crls1 Cryzl1 Cth Cyb5r1 Cyrib Dab1 Dbt Ddah1 Ddit3 Ddit4 Ddr2 Dennd10 Dennd5a Diablo Dnaaf9 Dnaja3 Ech1 Echs1 Egfr Eid1
Eif3c Eif4ebp1 Emp1 Emp3 Epha4 Epha5 Eprs1 Eps15 Eps8 Ero1a Esf1 Exosc5 Ezr Fabp7 Fam13b Fam13c Fam174b Fam181b Fgfr3 Fkbp10 Foxp1 Fstl1 Fyn Fzd9 Gadd45g
Ghitm Glce Gm12892 Gm8203 Gna13 Gng5 Gnptg Gpm6a Gpm6b Gpr19 Gpt2 Grpel1 Gtf2h1 Gtpbp2 H2az1 Herpud1 Hoxa10 Hspa9 Hspb6 Ier3 Inhbb Irf2bp2 Itfg2 Itga6 Jade1
Jam2 Kcnn4 Kif21b Lancl1 Dld LHFP Lhfpl2 Lman2l Lmo4 Lonp1 Lratd2 Map1b Mbd2 Mbnl2 Mettl22 Mgst1 Mknk1 Mrpl38 Mrps10 Mt1 Mthfd2 Mxi1 Myo10 Napa Nars1
Ncam1 Ndufaf3 Necap2 Nrf1 Nfu1 Myc Nop56 Nrbp2 Nrcam Nupr1 Ogt Olig2 Parl Pck2 Pfkfb3 Pgm2 Phf10 Phgdh Pigk Pla2g12a Plpp3 Pnkp Poglut1 Ppp1r15a Prelp
Prkacb Prkcb Prnp Pspc1 Psph Lars1 Ptprz1 Qki Rab10 Rad23a Rars1 Rbck1 Renbp Rhbdd1 RP24-78F23.1 Rpl24 Sars1 Scpep1 Sel1l Septin8 Sesn2 Setd6 Shmt2 Skap2 Slc15a2
Slc1a3 Slc1a4 Slc25a20 Slc25a33 Slc3a2 Slc6a9 Slc7a1 Slc7a5 Smim20 Smpdl3a Sox2 Sox8 Srebf1 Srr Stard5 Stc2 Tbc1d20 Tbc1d31 Thrsp Tmx3 Tnc Tnfaip6 Tpi1 Trap1 Trappc6a
Trib3 Tro Tsc22d3 Tspan18 Tspan5 Tspan7 Tspyl4 Ttc7b Ttyh1 Txndc12 Ube2m Ubr2 Uckl1 Uqcrq Vegfa Vldlr Wars1 Wsb1 Wwtr1 Yars1 Ybx3 Yjefn3 Zbtb18 Zfyve19 Znhit6

Gene list: Glial Progenitors Sox1 Positive GSE119480 3
Study: GSE119480
